Organism: Homo sapiens
Source: Harmonizome dataset Carcinogenome Chemical Perturbation Carcinogenicity Signatures
Set type: small molecule perturbation
Association: gene-small molecule perturbation associations by differential expression of gene following small molecule perturbation
Measurement: gene expression by L1000 assay

Increased expression (33):
- SNAP25 (synaptosome associated protein 25)
- GATA3 (GATA binding protein 3)
- IGHMBP2 (immunoglobulin mu DNA binding protein 2)
- STMN2 (stathmin 2)
- TCEA2 (transcription elongation factor A2)
- PCK2 (phosphoenolpyruvate carboxykinase 2, mitochondrial)
- PHKA1 (phosphorylase kinase regulatory subunit alpha 1)
- MMP1 (matrix metallopeptidase 1)
- TOMM34 (translocase of outer mitochondrial membrane 34)
- SYT1 (synaptotagmin 1)
- MLLT11 (MLLT11 transcription factor 7 cofactor)
- TSKU (tsukushi, small leucine rich proteoglycan)
- CHN1 (chimerin 1)
- NMNAT2 (nicotinamide nucleotide adenylyltransferase 2)
- COL4A5 (collagen type IV alpha 5 chain)
- NSG2 (neuronal vesicle trafficking associated 2)
- PMCH (pro-melanin concentrating hormone)
- TAC1 (tachykinin precursor 1)
- DHX16 (DEAH-box helicase 16)
- SQOR (sulfide quinone oxidoreductase)
- CEP15 (centrosomal protein 15)
- PDGFA (platelet derived growth factor subunit A)
- MFAP4 (microfibril associated protein 4)
- EPHA3 (EPH receptor A3)
- S100A4 (S100 calcium binding protein A4)
- TAGLN3 (transgelin 3)
- METTL25B (methyltransferase like 25B)
- SFRP5 (secreted frizzled related protein 5)
- BCAP31 (B cell receptor associated protein 31)
- DEF6 (DEF6 guanine nucleotide exchange factor)
- RUNDC3A (RUN domain containing 3A)
- ATP6V1H (ATPase H+ transporting V1 subunit H)
- IP6K1 (inositol hexakisphosphate kinase 1)

Decreased expression (37):
- RPIA (ribose 5-phosphate isomerase A)
- NPDC1 (neural proliferation, differentiation and control 1)
- DCK (deoxycytidine kinase)
- PCNA (proliferating cell nuclear antigen)
- COTL1 (coactosin like F-actin binding protein 1)
- PFN1 (profilin 1)
- THAP11 (THAP domain containing 11)
- CD320 (CD320 molecule)
- PCCB (propionyl-CoA carboxylase subunit beta)
- ERC2 (ELKS/RAB6-interacting/CAST family member 2)
- C1QBP (complement C1q binding protein)
- TM9SF3 (transmembrane 9 superfamily member 3)
- RAD51C (RAD51 paralog C)
- PANK2 (pantothenate kinase 2)
- ADRB2 (adrenoceptor beta 2)
- HSPA1A (heat shock protein family A (Hsp70) member 1A)
- DNAJB6 (DnaJ heat shock protein family (Hsp40) member B6)
- FBXO7 (F-box protein 7)
- NT5DC2 (5'-nucleotidase domain containing 2)
- NXT1 (nuclear transport factor 2 like export factor 1)
- LOC112694756 (uncharaterized LOC112694756)
- IGFBP7 (insulin like growth factor binding protein 7)
- KDM3A (lysine demethylase 3A)
- CDS2 (CDP-diacylglycerol synthase 2)
- SNRPB2 (small nuclear ribonucleoprotein polypeptide B2)
- ZMAT3 (zinc finger matrin-type 3)
- ITGB5 (integrin subunit beta 5)
- TMEM9B (TMEM9 domain family member B)
- PRR5L (proline rich 5 like)
- GPD1L (glycerol-3-phosphate dehydrogenase 1 like)
- INPP4B (inositol polyphosphate-4-phosphatase type II B)
- LDHA (lactate dehydrogenase A)
- POLE2 (DNA polymerase epsilon 2, accessory subunit)
- DCBLD2 (discoidin, CUB and LCCL domain containing 2)
- ARFIP2 (ARF interacting protein 2)
- MYBL2 (MYB proto-oncogene like 2)
- RASSF2 (Ras association domain family member 2)

Set: CRCGN015_MCF10A.TP53.M_24H:J17
n-(1-naphthyl)ethylenediamine.2hcl 33.66 um perturbation at 24 h in MCF10A.TP53.M (Carcinogenome)
